BE-65-HV88_1uM
Homo sapiens, Harmonizome dataset NIBR DRUG-seq U2OS MoA Box Gene Expression Profiles

Dose=1uM, Agomelatine, 5-HT2C Antagonists;Melatonin MT2 Agonists;Melatonin MT1 Agonists;melatonergic antidepressant targeting HTR2C, MTNR1A, MTNR1B (Novartis, 82148)

Link: https://pubchem.ncbi.nlm.nih.gov/compound/82148
Set type: drug perturbation
Association: gene-drug perturbation associations by differential expression of gene following drug perturbation
Measurement: gene expression by RNA-seq

Increased expression (4):
RPL37A, COX7C, RPS15A, RPS3

Decreased expression (2):
WDFY3, ZRANB2
